MAP3K14 knockdown 96h PC3
Homo sapiens, Enrichr library L1000 Kinase and GPCR Perturbations

Set type: genes differentially expressed after knockdown, knockout, mutation or overexpression of the named gene
Resource: https://clue.io/

Up-regulated or higher (300):
NXF2 NCR2 MAGEB4 RPS16 XCR1 AVPR1A ZFP2 TEX41 OTOF FAM120C SOCS1 MSH4 RENBP AVP ZNF408 SSX5 PLEKHA6 TEX28 E2F2 PRAMEF12 N4BP1 SLC25A42 GNAT1 MGAT5 GRK1
DELEC1 KLK14 TNP2 PIDD1 NPBWR2 FUT6 TBX10 SLC38A7 PDE6C RCVRN CA5BP1 GRIA4 LILRP2 ZNF518A P2RX6 NRL TSSK2 HTR4 ALX4 C22orf46P ST3GAL2 H2BC3 LY6G6E ADM2 CDKN2A-AS1
MBTPS1 RLBP1 OR2S2 HHLA1 USP53 APBA3 GPR31 BRAP LINC01558 GPR63 TFDP3 EFR3B NPHP1 OSBPL7 NR2F6 MTNR1A NEU2 CCDC177 DCHS2 FOXD2 TTC22 ADRA1D DRD4 NDOR1 GRIN2D
RAI1 OR10H3 PNMA3 H4C7 HECW1 PRLH CYP2A7P1 AFF3 HLA-DOA LOC100130741 FOXL1 RAB40AL ZNF550 GRTP1 KLHL35 PCDHA10 AP5Z1 PROP1 CTNNA3 TPT1 FOXO4 HOXD12 BLZF1 IL4 USH2A
GPR25 DLGAP2 CRHR2 CHRNB3 GHRH KCNA6 WNT1 CHRNE PPIAL4A GAS8-AS1 PODNL1 DRP2 LOC647070 TSR1 ABCD1 SPR SMAD5-AS1 UBC KCNMB3 H2AC15 HEXA-AS1 GBX1 IL3 CTNS CABP2
ARFGEF2 ATOH1 MTHFR GJA9 SLC4A10 SLC24A2 MAPK4 RUNX2 NOX3 NPC1 LENEP PYGO1 KRT19P2 EDA OR10H2 IFIH1 ULK4 MCF2 TAF1C GP9 SOX30 BEST2 PDE11A MAU2 RBMXL2
PRO2964 FN3K FBXL18 TUB PCDHB1 KIF25-AS1 IFNW1 DLX4 MAP2K7 MPP2 HR44 SNTA1 PDE4C TAOK1 DBT GUCA2B PHF14 ASMTL-AS1 IFNA8 GPX5 BTN2A3P ZNF749 CNTN2 VIPR2 PPFIBP2
CAPN10 HPS1 GTPBP10 SLC35C1 DHX58 LOC92249 NEUROG3 CAPN5 B3GALT5 ZPR1P1 FBXW10B PDPR POM121L2 CCT8L2 RBM12B-AS1 S100G APOL6 SIM1 LOC100093698 SPTBN5 MUSK TOX4 GPR21 GFRA3 POU6F2
NPFFR1 PDC KNOP1 LLPH CTAGE11P HYDIN DAB1 KCNK13 ADAM22 FGF8 ZNF335 TACR3 LPAL2 MIER2 ETV3 KCNH6 NFKB2 CDX4 WNT3 ALX3 SCN11A SQSTM1 TREML2 CCAR2 MOGAT2
HIVEP3 MLN BPNT1 CDH20 JAK3 EMX1 POU3F4 NRG2 ATP6V1C1 EEA1 SNTG2 SPP1 PAX3 SSX7 CCDC82 CRYBA1 STAMBP USP27X CACNA1F CRYBB3 P2RY6 TRPC5 MMP15 INSL6 SLC4A5
XYLB LOC441601 MCHR1 LRRC3 H4C13 TMSB10 PCDH11X RAB9BP1 P2RY4 INE1 KIAA0408 THAP9 PPY2P PAX4 LYPLA2P1 GPRC5C GDNF OR10C1 ADAMTS2 PLSCR2 CRTC1 OPRK1 GRIP1 IL13 LZTS1
VENTXP1 SOX13 HCN4 ZBTB32 SLC9A3 IL23A NBR2 TNR CRHR1 SAG PIWIL2 ZNF132 TULP1 TRIM62 ARFGAP1 MYO7B PLA2G2E LOXL3 MOS NACA4P GABRQ TMEM143 ACKR5 CLCN7 CNNM2

Down-regulated or lower (300):
THADA, CYLC1, MYO9A, MVK, FBXO22, GPR137, EBNA1BP2, CADM4, MED27, BCAP31, MAP1LC3C, CFAP74, NECTIN1, DCAF1, PBX2, RPAIN, PARP1, PDE12, HSPA1L, BARX2, ANKRD34C, MBOAT7, SYT5, EMILIN2, PIN1,
RPS3, EEF1A1, KRT35, UBE3C, DUSP22, OR7C1, UTP18, CRYGB, DNAI2, TXNRD2, IARS2, BRF1, PCBD1, WAPL, ADARB1, MRPL20, TTC12, YIF1B, CAMK2B, RPL18, MECP2, EYA3, TBC1D29P, LIMD1, ENTREP2,
RPIA, FLT4, LDHC, SSNA1, NCR1, RACK1, EEF1G, UBAC1, OPA1, RHEB, RASA2, MS4A5, LOC155060, MCM3, FGF23, IRS4, IDS, MTHFS, MYCT1, RGS11, KLRF1, NUP214, NIPSNAP1, PDE6B, SGK1,
ZNF286A, GBX2, CMC4, PPP2R1A, NUP85, CDH9, MAPK9, BORCS6, RPL30, BAHD1, TAF15, MOSPD2, CD84, NENF, RAC3, KIF1C, SNPH, PIGN, HEATR1, FANCA, LOC400084, CAMSAP1, OAZ3, POLG, PIK3R4,
VSX1, ANKRD26, TAF1, LOC100129250, MYCBP, STAT5B, RERE, ICOSLG, AGBL5, FAM204A, SNX29P2, RPL13A, LAMA4, KRTAP9-9, PTPRN, ASIC2, MLLT10, PUF60, DIAPH3, DELE1, INSRR, SIGLEC7, DHDDS, ZNF154, NIN,
BIRC5, SDHB, RPS6, PCIF1, SMIM2, RPL17, KIR2DL1, DRC3, RPS10, SPEF1, LPCAT3, EXOSC2, CYP2U1, SIVA1, OGG1, AP1S1, CLEC4E, THRA, RPS24, CLCN1, MAML3, RBM12, HMG20B, RPL3, ZCCHC4,
DUS2, GPBP1L1, GRIK5, GIPR, TRMT61B, FXR2, TRIM3, PURG, MAPK8, ZNF250, RPS3A, SF3A3, CCNA2, RPS12, DUS4L, SF3A1, GPATCH4, RPS14, FBXL5, ITGB3BP, RHBG, GPR32, ZMYND10, PRO2012, NRXN3,
PCDHGB6, RPL10, ADRA2B, TIAM1, WDR77, PBRM1, PRPF31, MYL10, HTR1D, PRMT2, BUD31, L2HGDH, RPLP2, HCRTR1, MATN1, MAPRE3, ARHGEF2, SETD2, CPLANE1, RAVER2, BSN, DERA, RPS11, PCNP, SLC19A4P,
SUV39H2, SCN2B, TAS2R10, ARL2, ADGRE3, RPS29, B4GALT7, ITFG2, ASH1L, TLR8, TNKS, CRY2, STMN3, USP48, JPH2, UIMC1, WRAP73, DZIP3, ADCYAP1, SNTB2, EFCAB6, RPS9, KCTD2, ZNF197, MAPK8IP1,
DRD1, RFX3, GNL3LP1, MTF1, EPHB4, RECQL5, MAGOH2P, POLD3, CMKLR1, TAS2R7, DNAJA3, RPL22, CZIB, NACA, DNAAF8, RCE1, INKA2, RUVBL1, HNRNPUL2, RPS20, ZNF384, ERP44, DNAJC16, RPL19, LRRC41,
QTMAN, ZFPL1, RREB1, C13ORF41, SPRYD7, DPH5, EPO, RPL35A, RPL32, KIAA0586, ICMT, RPL14, MLXIPL, PMS2P1, INTS11, GJA8, MMP25, GNAI2, RPL34, PKD1L1-AS1, IQSEC1, NUP188, HTR6, RPL23A, SIRT5,
ACTG1, RPL29, MT2A, ARL6IP4, CLSTN3, ORC3, RNF111, NDUFAF5, DNM1, SUV39H1, KRTAP5-9, MID2, NRF1, RPS13, CACNA1C, UBE2D2, SLC35B1, GPR45, SP3P, KALRN, PRORP, NUMB, INCENP, RPL5, SIRPB1
